Gene list: BRD-K66032149_VU0365117-1_VCAP_24.0_h_10.0_um
Species: Homo sapiens
Database: Harmonizome dataset LINCS L1000 CMAP Signatures of Differentially Expressed Genes for Small Molecules
Set type: small molecule perturbation
Association: gene-small molecule associations by differential expression of gene following small molecule perturbation
Measurement: gene expression by L1000 assay

Increased expression (35):
- ACSL1 (acyl-CoA synthetase long chain family member 1)
- ASPM (assembly factor for spindle microtubules)
- AURKA (aurora kinase A)
- AZGP1 (alpha-2-glycoprotein 1, zinc-binding)
- BIRC5 (baculoviral IAP repeat containing 5)
- BUB1 (BUB1 mitotic checkpoint serine/threonine kinase)
- CBR3 (carbonyl reductase 3)
- CCNA2 (cyclin A2)
- CCNF (cyclin F)
- CDC25B (cell division cycle 25B)
- CDKN3 (cyclin dependent kinase inhibitor 3)
- CENPA (centromere protein A)
- CENPE (centromere protein E)
- CENPF (centromere protein F)
- CEP55 (centrosomal protein 55)
- DEPDC1 (DEP domain containing 1)
- DLGAP5 (DLG associated protein 5)
- GTSE1 (G2 and S-phase expressed 1)
- HMMR (hyaluronan mediated motility receptor)
- KIF20A (kinesin family member 20A)
- KIF2C (kinesin family member 2C)
- KIF5B (kinesin family member 5B)
- KPNA2 (karyopherin subunit alpha 2)
- LIMCH1 (LIM and calponin homology domains 1)
- MKI67 (marker of proliferation Ki-67)
- MTF2 (metal response element binding transcription factor 2)
- NCAPG (non-SMC condensin I complex subunit G)
- NDC80 (NDC80 kinetochore complex component)
- NEK2 (NIMA related kinase 2)
- PBK (PDZ binding kinase)
- PSRC1 (proline and serine rich coiled-coil 1)
- SCD (stearoyl-CoA desaturase)
- SMC4 (structural maintenance of chromosomes 4)
- SPC25 (SPC25 component of NDC80 kinetochore complex)
- STMN1 (stathmin 1)

Decreased expression (26):
1060P11.3, AKR1B10, ALDH3A1, ALDH5A1, BHLHE41, BMP2, CA2, CCN2, CD59, CP, CXCL8, DHRS9, EFNB2, EIF5A, FCGBP, LTF, ME1, MYC, NMB, PTGS1, SLC4A4, SST, SUB1, TMEM231, TSPAN3,
WFDC2
